# CPC003 HA1E 24H-remacemide hydrochloride-10.0

Organism: Homo sapiens
Source: Enrichr library LINCS L1000 Chem Pert
Set type: genes differentially expressed after treatment with a drug or compound
Resource: https://clue.io/

Up-regulated or higher (73):
ABCC6, AOX1, ASMTL, BAG3, BCAR3, CCNB2, CEP76, CPD, CRY2, CTNNAL1, CXCL2, CYP1A2, CYP2E1, DKFZP434A062, DSP, DYNC1LI2, ELK4, FERMT2, FGF14, FOXM1, FRMPD4, GAPDH, GCLC, HTR3A, HUNK,
HUS1, IFT122, IGHMBP2, IGSF3, IL16, IMPG1, INO80B, IPO7, ITGA4, JMJD7, KATNA1, KAZN, KIF22, LDLRAP1, LHCGR, LRP3, MPP3, MPZL1, NPAS2, NPM1, NQO2, NR4A2, NRIP3, NRXN2, OSBPL7,
PATJ, PGAM1, PLXNB2, PPP6R1, PRPF18, PTMA, RB1, RBKS, RELB, RPS6KB1, SEC63, SPICE1, TAF6, TAPBPL, TCF3, TDRD3, TIMP3, TJAP1, TRPM3, UBR7, WASHC3, WFDC8, YME1L1

Down-regulated or lower (33):
- CD47 (CD47 molecule)
- EVA1B (eva-1 homolog B)
- CDK19 (cyclin dependent kinase 19)
- ATP4A (ATPase H+/K+ transporting subunit alpha)
- C2orf68 (chromosome 2 open reading frame 68)
- ESS2 (ess-2 spliceosome associated protein)
- HLF (HLF transcription factor, PAR bZIP family member)
- BLOC1S1 (biogenesis of lysosomal organelles complex 1 subunit 1)
- F3 (coagulation factor III, tissue factor)
- CIB2 (calcium and integrin binding family member 2)
- CEP83 (centrosomal protein 83)
- ZNF287 (zinc finger protein 287)
- HCG4B (HLA complex group 4B)
- ATF4 (activating transcription factor 4)
- B4GALT7 (beta-1,4-galactosyltransferase 7)
- WDR26 (WD repeat domain 26)
- FXR1 (FMR1 autosomal homolog 1)
- BAHD1 (bromo adjacent homology domain containing 1)
- LYRM1 (LYR motif containing 1)
- HLTF (helicase like transcription factor)
- BLNK (B cell linker)
- TMEM268 (transmembrane protein 268)
- ASAP3 (ArfGAP with SH3 domain, ankyrin repeat and PH domain 3)
- SMAD3 (SMAD family member 3)
- DNPH1 (2'-deoxynucleoside 5'-phosphate N-hydrolase 1)
- FRS2 (fibroblast growth factor receptor substrate 2)
- ARHGAP25 (Rho GTPase activating protein 25)
- SEC22B (SEC22 homolog B, vesicle trafficking protein)
- EPHA7 (EPH receptor A7)
- ATG3 (autophagy related 3)
- ATP5PO (ATP synthase peripheral stalk subunit OSCP)
- CENPM (centromere protein M)
- APRT (adenine phosphoribosyltransferase)
